Organism: Homo sapiens
Source: Harmonizome dataset Tahoe Therapeutics Tahoe 100M Perturbation Atlas
Set type: drug perturbation
Association: gene-drug perturbation associations by differential expression of gene following drug perturbation
Measurement: gene expression by RNA-seq

Increased expression (100):
DCBLD2, ASPH, PRELID2, RAD51B, FNDC3B, AGAP1, PAX8, ZBTB20, GBE1, LPP, MYH9, PSD3, SMYD3, OSBPL10, IMMP2L, ITGB8, FHIT, LRBA, SMAD3, MACROD2, TBC1D5, SIPA1L3, AHNAK, SVIL, EGFR,
LIMCH1, ANKRD36, RBMS3, BICD1, PATJ, LDHA, VCL, FNIP1, FLNB, MBD5, NF1, UTRN, WWOX, BRIP1, ALCAM, APP, SEPTIN9, DOCK1, ENO1, EXOC4, DIAPH3, ASAP2, SUMF1, FLNA, CTNNA1,
ATXN1, FER, CANX, ITGB1, KAZN, UBE2E2, TTC3, SBF2, TBL1XR1, RNF213, DSCAML1, DLC1, HNRNPA2B1, BBX, GSK3B, SSH2, MACF1, HMGA2, TBC1D22A, BPTF, ZNF638, CDK13, CREB5, BIRC6, BBS9,
ANKRD10, ITGA3, ATG7, PMEPA1, PTPRK, RERE, ANK3, ANKRD11, PCSK5, PLEKHB2, CDC42BPA, TNIK, PLEC, GPR39, TEAD1, ANXA3, MYO1D, TAS2R14, HIVEP2, IGF2BP2, ERC1, UACA, JMJD1C, CCND1, PARD3B

Decreased expression (100):
FTL, GAPDH, MT2A, RPS6, TPT1, TMSB10, RPS8, RPL35A, PTMA, RPL12, RPS19, RPL23, B2M, ACTG1, HSP90AA1, RPLP1, RPL19, RPL32, RPL34, RPLP2, RPL31, RPS12, EIF1, RPL26, RPS14,
RACK1, RPL35, RPL28, RPL37A, RPL11, RPL7A, S100A9, RPL9, RPL36, RPS27A, S100A6, RPL18, RPL5, RPS3, RPS29, RPS16, RPLP0, ARL6IP1, RPS5, S100A10, RPS24, RPS25, RPS11, RPS27, UGCG,
GNAS, RPL17-C18orf32, RPL7, RPS13, RPS17, YBX1, RPS23, RPS20, SET, FTH1, RPL8, PABPC1, TMSB4X, RPL13A, RPL15, NAP1L1, RPL36A, RPS21, RPS10, RPL30, TOP2A, HMGA1, HMGB1, RPL38, ANP32B,
KMT2E, SEPTIN7, RPS4X, UQCRB, NPEPPS, VIM, RPS15, ELF3, RPL27, PPP2R2A, PSMA7, NUCKS1, RPL10A, FAM162A, BHLHE40, RPS2, CALM1, NME2, TUBB4B, IER3, DDIT4, EIF5B, CHCHD2, TPI1, RBM27

Gene list: Sivelestat (sodium tetrahydrate)_HEC-1-A
Sivelestat (sodium tetrahydrate) perturbation in HEC-1-A cell line (Tahoe Therapeutics)
